Organism: Homo sapiens
Source: Harmonizome dataset CMAP Signatures of Differentially Expressed Genes for Small Molecules
Set type: small molecule perturbation
Association: gene-small molecule associations by differential expression of gene following small molecule perturbation
Measurement: gene expression by microarray

Increased expression (100):
TMEM140, ARHGEF12, CD200, PSD4, RIPOR2, CREB5, GPR87, EXOSC2, DSG3, TNFRSF10C, ODAD2, GPC1, ADGRF1, SESN1, BTN2A2, PPP1R9A, PMEL, ACOX1, TFCP2L1, SLC12A4, SERPINF1, GZMK, DCBLD2, NTRK2, SIRT4,
TEP1, XRCC4, RECQL5, BTG2, P2RX6, PCBP3, PSORS1C1, ANK1, KMT5A, DTNA, TACSTD2, BFSP2, UTP25, GADD45A, FAS, TGM3, SOX9, CD40, SLCO4C1, CATSPERB, MDM2, CRAT, FOSL1, TMEM59L, CDKN1A,
TCP11L1, PDPR, ZNF750, IGHMBP2, CYLD, PTPN22, MERTK, PBRM1, JAG1, MIR22HG, CCNG2, PLXDC1, NYNRIN, GLS2, CDH6, TP53I3, ARTN, TSC22D2, LY6D, PDE3B, MAST2, AAK1, MAP1A, GJB3, TRBC1,
TNFRSF10B, AMPD1, DNPEP, PRKG2, TRIM3, KLHL20, PDLIM4, BST1, LIF, NHLH2, CDKAL1, MALL, COBLL1, HPCAL4, WIPF1, PLCB1, KCNJ4, GPR21, PILRA, PLLP, FGD1, SLC12A3, SNCG, IGLL1, TAOK2

Decreased expression (100):
ABCA11P, ADCY6, ALOX5AP, ARHGDIB, ARHGEF26, ATP11B, BCL9, C1QTNF3, CAMTA1, CDK3, CDT1, CHKB, CLCN6, CLSPN, CRY2, CTDP1, CYP2R1, DEAF1, DYRK3, DYSF, E2F8, EEF2KMT, EFNA3, EIF5A2, EMID1,
ENO2, ERN2, F3, FBXL2, FBXL6, FGF23, FOXRED2, FUT1, GMPR, GPR19, H1-5, H2AC14, H2AC16, H2BC4, HOXC5, INCENP, IPO8, KIF14, KIZ, LDHB, LIN7B, LMNB1, LMO2, LOC730101, LSM14B,
LYZ, LZTR1, MCOLN3, MDM4, MED9, MOGS, MPO, MRNIP, MTERF4, MUC3A, MYC, MYO1F, NFKBIB, NOL12, OR7E156P, PDGFRL, PITX2, PLEKHO2, POLR3D, PPP4R3B, PRRG4, RFTN1, RPL13P5, RSAD1, SCAI,
SLC25A28, SLC26A6, SLC35C1, SLC44A1, SNAPC2, SRGN, STAG3L4, TEDC2, THBS3, THNSL1, TMEM183A, TRAIP, TRMT2A, TRMT9B, TSC1, TXLNG, VASH2, WDCP, WDR3, WDR76, XYLT2, YEATS2, ZNF692, ZNF696, ZNF778

Gene list: mepacrine-3179
